Gene list: CRCGN015_MCF10A.TP53.M_24H:J03
Species: Homo sapiens
Database: Harmonizome dataset Carcinogenome Chemical Perturbation Carcinogenicity Signatures
Description: hydrazobenzene 11.33 um perturbation at 24 h in MCF10A.TP53.M (Carcinogenome)
Set type: small molecule perturbation
Association: gene-small molecule perturbation associations by differential expression of gene following small molecule perturbation
Measurement: gene expression by L1000 assay

Increased expression (70):
MRPL12 STAP2 CCDC85B ANO10 KIF5C ACAA1 CAPN1 BACE2 CCND1 AGR2 IGHMBP2 POLE2 SAC3D1 PDCD11 EPHA3 EIF6 GADD45GIP1 PPP1R14B NPDC1 MTG1 NME1 HRAS LGMN LOC112694756 COMP
CERK ABL1 ATP11B TUBB4B BRMS1L ARL2 JMJD7 NME2 GSDMD TPST1 LRFN4 POLR2F MELK CCL20 TIMM22 CBR1 TPD52L2 SLC39A7 SH3BGRL3 ECHS1 MRPL11 CCT7 BORCS6 COPS7A NCBP2
TDG RPL36 WRAP73 AKAP8L POP5 MCUR1 ATP13A2 TSC22D4 TNFRSF10B TNFRSF13B CYTH3 SNF8 U2AF2 SST AARSD1 GFUS NSMF SMG5 ASL MNAT1

Decreased expression (100):
KRT14, CNDP2, CCNB1, ITFG1, LAP3, COG7, DNAJA3, OXA1L, SLC7A5, UBFD1, LYPLA1, ASB8, NAGPA, KDM3A, CASQ1, A2M, APLNR, CARHSP1, R3HDM2, MT1G, PDXDC1, HLA-DOB, PPP4C, TM9SF3, RPA3,
PALB2, AIM2, YBX2, POLR3E, UBE2G1, TENT4A, NPIPB5, MTFR1, IRF9, SGF29, TRMT2B, NOMO3, MUC5AC, MYH1, MT1H, MUC5B, CELSR2, TLK2, IRS1, SLAMF8, STAT1, SEMA3G, TMEM106B, CERT1, GABRP,
ERCC4, ZBTB39, PCNT, GBP1, LCMT1, MX1, NCSTN, LITAF, CD38, KRT86, BCKDHA, ERBIN, RSPH10B2, CYP27B1, MILR1, MT1X, PCGF1, OR2H1, ANKRA2, MRTFB, IFT140, SSBP3, RASSF9, ZNF500, NUDT9,
HCK, OASL, PHKG2, HTR1E, KIR2DL5A, CLASRP, LYPLA1-TCEA1, CXCL12, AP1G1, LAX1, CEACAM5, LOC127933115, MT2A, MT1F, JAK2, HIRIP3, COQ7, MGRN1, DNAJA2, GALC, DRP2, RIBC2, ADAMTSL4, SACM1L, KCNJ14
